Gene set: BRD-K57356416
Species: Homo sapiens
Database: Harmonizome dataset LINCS L1000 CMAP Chemical Perturbation Consensus Signatures
Set type: small molecule perturbation
Association: gene-small molecule associations by differential expression of gene following small molecule perturbation
Measurement: gene expression by L1000 assay

Increased expression (365):
ATP5F1D, GPR35, ZFYVE9, EIF2S3, DMRT1, SOCS7, OXCT2, PITX3, SEMA4G, MUC13, NSMF, CDX2, TOM1L2, TRIM17, MISP, PDXK, GNAO1, PIP5K1A, EPS8L3, PTDSS2, C2orf72, ASGR1, MARCKSL1, NLGN3, NUP85,
TRIM46, ALKBH4, SNAPC2, LINC01260, HTR1D, ZNF79, RPS9, CRYBB2, EPAS1, POM121, BSG, RABL6, TOMM40, SPHK1, DDX51, LIPE, MUC3A, DRG2, ZBTB7B, KANSL3, CRHR1, NUBP2, BLTP2, ADAMTS13, ANAPC2,
USP19, MNX1, ATP8B2, MAP3K10, UGGT1, RCC1, ACTL7B, TSSC4, FKBP8, CASZ1, FSTL3, EIF5A, TERT, HR, FOXL1, TACO1, CDK9, H1-1, A1CF, CCDC85B, UAP1L1, U2AF1, CD3G, GTF3C5, CAMK4,
DNAH17, SLC6A7, MLXIPL, TAOK2, RNF121, NFKBIL1, FURIN, BFSP1, CFAP410, DOK3, FNDC4, SSBP3, PLEKHM2, MAPK4, TNP1, R3HDM4, ZNF669, AICDA, KDELR1, SPAG11B, MAZ, SURF2, GTF2F1, ARFRP1, POLR2J,
THOP1, RPS14, LLGL2, KLHL1, EDC3, SMG6, FGF6, FBXL18, PMS2P4, TMEM59L, TRIM25, GMEB1, SNCB, LSM12, PSKH1, ERF, ODF1, MRPL12, VIL1, LIMD2, KLK15, TNK1, RLBP1, GPS1, GRTP1,
MALL, PCDHB3, PROC, DSCAM, SLC4A2, RIC8A, AMBP, LEP, GALK1, AOPEP, ADPRH, CNMD, HNRNPUL2, PDGFB, GET3, VAX2, ASGR2, SHARPIN, IDUA, ETS1, GID4, PPP1R17, PLEKHH3, SNN, PIN1P1,
TM4SF5, CHMP4A, CA5BP1, TRAF4, RAPGEF1, COL18A1, CAPN10, POLR2J2, PHB2, PRMT1, SZRD1, FDXR, CNN2, NT5DC2, ORAI2, RNF115, CPS1, NOS2, PDE8B, P2RX2, NTSR1, NOTCH4, GBX1, NEUROD2, ERI3,
NCAPH2, H1-3, FGF21, BCL2L11, MYCNOS, MYBPC3, CDH17, KCNC4, AKAP13, GRWD1, BCL2L1, CIDEC, STAT2, COL11A2, STK11, NAGPA, MTA2, PML, GREB1L, GIP, AURKB, ZFP36L1, RSPH6A, PKD2L1, BOK,
POLG, F2, BAAT, NRXN2, CHIT1, SUPT6H, ZNF324B, AP5Z1, RAC3, FZD9, PRDM12, PAGE4, ADRA2B, EXOSC4, RRP1, PPP5C, RND2, TAF1C, PLIN1, FAU, ARF3, TRABD, ARRB2, KPTN, RNF19A,
THOC6, PITPNM1, PDAP1, SBF1, LIMK1, DOC2B, RAB31, MTF2, EPS8L2, MZT2A, ERAL1, PRM2, CCDC57, BRD9, GRIK5, NR0B2, GRK6, HGD, PSD4, NPFFR1, CACTIN, GANAB, RHOB, PTMS, RECQL4,
SIRPA, CDKN2B, GPATCH3, GAS2L1, GGTLC2, NOS3, CHPF2, PRND, FPGS, TESC, TBXAS1, IBSP, ACOT8, PPP2R2D, OSBP2, TCIRG1, VAV2, POLR2E, STX10, VPS51, KLHDC3, TM4SF20, MDFI, TNFSF8, APOC2,
ATAD3A, MARK2, HOXD9, UBE2M, AAAS, BOP1, SPI1, ELP5, PDE11A, HOXC13, PIEZO1, TNS4, LMO1, H1-6, AKT2, PDLIM7, GZMM, RAB40C, GPD1, CDH10, LGI2, SAMD4B, MYO9B, ST6GALNAC4, SH2D1A,
SENP3, RFX2, PKMYT1, ASIC2, NOC4L, NHLH2, PEX5, NT5M, EPHB4, ZNF276, NGF, FZR1, TEDC2, PRKAR1B, HIP1R, VASP, ZBTB32, ABCB8, VEGFB, TAF6L, FXYD2, KCTD15, ABR, MRPS7, ADM2,
GCGR, BCAS4, BAK1, ZSCAN2, ACADS, CATSPERG, WDR55, RHBG, ANP32B, RPS23, CACNA1F, CLDN15, CLIC3, TACR2, OGFR, NUTF2, SLC6A1, PRL, TCF3, CEND1, EPB41L4A, ZFTRAF1, CSDC2, MOSPD3, RPS2,
EXD3, MTCH2, MRPL28, C4BPB, EDF1, SH3GLB2, NAPA, ADAM15, CCDC134, DGAT1, SPPL2B, JPT1, NPAS1, IFT22, DCAF15

Decreased expression (207):
TPM1, EPRS1, TMEM97, PGRMC1, TOMM70, ARHGEF26, TMEM109, DAB2, TLR3, ADCY7, P2RY14, TSPYL1, UBR7, SIPA1L1, SCGB1D1, MS4A4A, DHRS7, LRRC8B, TBCB, OVGP1, SGCD, MSH6, LPAR3, SPATA6L, CDH1,
CTSL, CA5B, TPK1, LRIG1, MTHFD2, TLR2, VDAC1, ZNF451, FBXL4, NMRK1, ATM, SRPK1, NUP205, SEPTIN11, MSTN, OLAH, CASQ1, HMGCS1, CPEB3, OLFML3, MCFD2, CEP170, CHEK2, CRISP3, NIT2,
DNAJC9, NUCB2, GOLPH3L, ZNF695, CPM, EXOC7, F13A1, ATAD2B, USO1, CD46, KCNS3, MYO9A, MRAP, KIN, MNDA, PANX1, CD163, PRRG4, RET, ITGA4, FAM20B, KLF8, NIPSNAP3B, ABI3BP, FAM163A,
HLA-DQA1, TTC28, PDIA6, MSRA, UBA5, SLC25A36, MCM2, ARMCX5, COPB2, UAP1, RPA1, SMC4, DDAH1, RAB3GAP1, MYOF, MSL3, GALC, DDX5, CLIC4, FCGR2B, ZBTB11, TOX, RECK, KIF11, BTN3A2,
GOLGA5, G3BP2, TAS2R14, CLINT1, NRTN, FMO1, UBR2, MYEF2, SECISBP2, YTHDC2, TTC13, LGR5, EOLA2-DT, PRSS12, TRIO, RPS27A, CHIA, ME1, OR2B6, DDX24, ICMT, ANKS1A, CA1, SEL1L, THAP9-AS1,
PSME3IP1, BTN1A1, MUC1, PPIP5K2, FAM149A, SLC35B1, CSN2, ALG13, PLCE1, TFPI, DIAPH3, PTER, HOXB2, PTGS1, NSUN7, ELOVL5, GPR6, LMO2, NDUFA1, MYLIP, REN, OPA1, GAGE1, ATP11A, NMBR,
G3BP1, ALOX5AP, TLR1, RAP2B, ALCAM, SMPDL3B, CTAGE1, MINPP1, CRELD2, YWHAB, CALCB, CLEC4A, TCF4, ZER1, IQCB1, TCERG1, SH2B3, CAPN3, SCGB1D2, CYSLTR1, DNAJC10, BLTP1, HLA-DMA, RPS6KA2, CIITA,
SKP2, H2AZ1, SLPI, DUSP6, MAN2A1, AFF1, APOBEC3B, CXCL11, FAM174B, APOL1, GLRB, PLAT, MANEA, RND3, UBE2A, PHF3, C1QB, M6PR, LGMN, RPAP3, CYFIP1, STEEP1, ZSCAN18, MBD4, ACSM3,
EXTL2, TNFRSF25, PIK3R4, GSPT2, AFTPH, RAB11A, THBD
